Organism: Homo sapiens
Source: BioGRID ORCS
Library: Human CRISPR Library v.1.1 (CRISPRn, knockout, Cas9)
Format: Pool, negative selection
Genes scored: 17995
Analysis: BAGEL
Hit criterion: Score.1 (Bayes Factor) > 0.0
Study: Behan FM (2019), PMID 30971826

Hits (1073):
LCE1E, COXFA4, RPL15, RPL37A, SNRPG, RGPD6, VCX2, BCL2L2-PABPN1, PLGLB2, RPL13, FAM86B1, TBC1D3F, SRSF7, RPS28, RPL34, PRELID1, RPS3, RBMX, PSMA1, RPS23, NOP58, EIF3B, YRDC, SF1, RAN,
KRTAP9-4, RPS8, SF3B5, RPS5, ALG2, PSMB2, NUS1, RPL21, RPL30, RPS4X, DDB1, NOP56, EXOSC6, ADSL, VCP, RPL32, GTF2E2, PGAM4, SCAP, MCM3AP, SNRPF, UBL5, H2BC15, RPL3, RBX1,
ATP6V0D1, NDUFC2-KCTD14, SART1, COPB1, ANAPC4, NUTF2, XAB2, EIF3F, LAS1L, EIF3A, THOC2, POLR2A, WDR43, MAT2A, MAD2L1, MYC, POLR2C, PRPF19, MED28, EIF1AX, HSPE1, DDX56, IMP3, ATP6V1A, PHB1,
YARS1, CHEK1, PPAN-P2RY11, RSPH10B2, SNU13, CDC16, PSMD6, TRAPPC8, RPS7, RPLP1, UBA52, ERH, CDC27, INTS11, RPL36, AURKB, VPS18, EEF2, IPO11, ATP6V0C, FECH, GMPS, CSTF2, RPL18A, CCNL1,
SNRPA1, GTF3C4, ALG1, NKAP, POLD1, PSMD13, MED11, NSL1, IPPK, CSNK1A1, WDR74, NRDE2, RPL5, SF3B3, LTO1, SPCS3, RPS11, PHF5A, ACTR2, DUT, PPWD1, HNRNPK, HINFP, RCC1, RPL14,
PRPF38B, YBX1, RPL36A, AQR, RPL11, ZBTB35, POLR3B, CEP192, POLR1H, SBDS, PDCD7, NIP7, KAT8, PSMA6, ABCE1, DNM2, RRM1, RSL24D1, H2AC16, FCF1, U2AF1, RPP25L, EIF6, MED20, PSMC1,
CYCS, RABL2A, GTPBP4, ZNF407, PTPN23, PIK3CA, INTS4, RPL17, SNRPB, ELOB, ECD, PSMG2, PSMG4, MLST8, AARS1, FARSB, CELSR2, MAGED4, POLR1F, POP5, CAPZB, COG8, ATP6V1C1, ARF4, NEDD9,
SNRPD3, CPSF2, CARS1, ATP5F1D, PSMC2, VARS1, ARCN1, TMA7, LCE3D, SUPT16H, NOL10, MFAP1, IPO7, RNMT, QARS1, RBBP8, BZW1, NARS1, HMGB3, PMPCB, TUBGCP4, SOD1, COPA, TINF2, POLE2,
KIF11, MTOR, AVPR1A, ATP5MG, EIF3M, PWP2, ATP6V1E1, RPL19, CXXC1, TERF1, ZNHIT2, DHX36, DHX15, TIMM23, NUP93, ERCC2, PHB2, EXOSC3, PLK4, BCL2L1, H2BC3, MBTPS2, DTYMK, SRSF1, RRM2,
COPS2, SMU1, HEATR1, MBTPS1, DARS1, GPX4, RNF168, PLK1, RPL27A, AP2M1, PSMA2, CKAP5, VCY, ANAPC10, GARS1, NIFK, TUT1, PRPF38A, XPR1, RRP7A, WEE1, RHEB, SRP54, RPL35, SEC61A1,
SCD, PSMD11, IGLON5, HNRNPL, NELFB, BMP8A, USPL1, SNAPIN, PARD3, FAU, TSG101, YAE1, CCNK, BRF2, DYNC1H1, SFPQ, POTEM, ELAC2, PKN2, DHDDS, RPS19, IARS1, COG3, KIF4A, NAT10,
THOC7, HPCAL1, CPSF3, CRKL, ATP2A2, DDX10, HMGN2, KARS1, POLR3K, UTP20, RPS16, PSMB4, SRSF3, COPS6, DHX37, ABCB7, CTDP1, FAM156A, RPA1, DAD1, PNO1, SRSF2, XPO1, CENPM, HNRNPU,
SAP18, DNAJC9, SNRPD1, MDN1, UBE2I, SOX17, SEH1L, RPL6, MED30, RPP21, AAMP, SNRPE, STAG1, METAP1, CDK11A, SRP68, PABPC1, TUBB, PHAX, THOC3, H2AC14, RPS9, GRWD1, OIP5, FERMT2,
CNOT1, CSE1L, NUP214, LAMTOR3, MARS2, RPL8, TOPBP1, RAD9A, UBR4, SPC25, NOTCH2NLA, RGPD2, ORC5, HSPD1, EIF5A, SF3B2, PRIM1, UBAP2L, HGS, ATP13A1, SUPT5H, WDR82, NPLOC4, RPL31, TIMM44,
RPS20, ZNF320, PCID2, TANGO6, TOP2A, DDX55, AP1S2, DDX51, CDC45, FRS2, NCAPG2, ACACA, CCT8, PSMA3, EIF5, RPS18, COG1, NUP133, PCF11, RPS13, TMEM183A, FBXO5, FSTL5, BUB3, LIAS,
HSPA9, RPS27A, CHD4, TOP3A, XRN2, SUPT6H, NUDT16L1, INCENP, PCBP1, ZBTB11, RNF20, MSTO1, PCBP2, TXNL4A, PPAT, PSMB6, TSR2, HMGCS1, RPF1, WDR75, POLR3A, ANKLE2, DKC1, TRMT112, RGPD4,
PRELID3B, ERCC3, POLR2L, WBP11, CENPE, TUBGCP5, RPA3, SOD2, RRS1, ARIH1, PDCD11, U2AF2, DDX20, DBR1, RPS24, RPL10A, RPS12, PSMA7, WDR70, USP5, NUP160, UBE3D, PRR7, ORC1, KRTAP10-9,
MCM4, RMP24, ESPL1, TICRR, RSL1D1, RPL4, ADAMTSL5, CENPW, PAFAH1B1, ORC6, USP8, ELOC, RPL23, RUVBL2, LSM5, NOP2, FDX2, PSMC6, KANSL2, PRP4K, KRTAP4-11, FARSA, AFG2B, ASCL2, WDR36,
DHFR2, ICAM5, RPL23A, MMS22L, EIF3D, LANCL3, UQCR10, GOLGA6C, CLNS1A, SPC24, PCDHB2, MCM2, LARS1, PAK1IP1, TTC27, POP1, PAM16, CRNKL1, GABPA, H4C16, POTEG, MED18, ARL2, SYS1, RPL7A,
CPSF4, PSMD1, CLP1, DYNC1I2, ACTG1, KIN, ACAD9, AGAP2, CDT1, RPF2, RABGGTB, MRPL35, EXOSC1, IDH3A, POLR3F, PIGM, PSMB5, H2AC6, GOLGA8R, DTL, CSTF3, PCNA, ANAPC2, CDCA8, LSM4,
DMAP1, ZNG1A, GINS3, KCNJ9, IGBP1, CDC7, ACAP3, YWHAZ, GFPT1, HUWE1, GTF2E1, SMARCA5, FNTB, CDC25A, NUP107, POTEI, NAA25, CENPN, ACTR1A, SCYL1, SDAD1, CDK4, SNRNP200, THOC5, RFT1,
TRPM7, RRAGA, RPS6, NUDT21, HAUS1, MED31, GTF2H2C, LETM1, SYF2, C19orf53, PCCB, RTF1, MFN2, GAK, CHMP7, NCAPD2, PPIA, ERVW-1, LDHA, GMPPB, INTS12, RPL7, SAE1, EFNA3, HYPK,
NAA50, CHIC2, PPM1D, RNGTT, COPS8, COG6, DDX54, GAPDH, LCE1F, ISLR2, RILP, GSPT1, ACAT1, FUT4, TAF5, UFD1, EIF4E, PTCHD4, TRIM72, MRPL55, NMD3, ELP4, ADSS2, FANCM, GTF2IRD2B,
CFAP298, DDX18, KRTAP9-7, EIF2B5, RBMXL1, ISCU, CDC26, TUBGCP3, CTR9, RPL37, INTS8, INTS10, ZCWPW2, HEATR6, PIAS1, PDCD2, RFC5, HNRNPA1, XRCC5, NAMPT, POLR2B, H2AC17, ATP10A, ZNF559-ZNF177, PSMC4,
MAK16, CDK2, EIF2S2, NSA2, BIRC5, CCNA2, NUMA1, CDC6, TBL3, MAGOH, WAPL, GPKOW, PPP2R3B, ATP6V1B2, BTAF1, CCDC86, SMC4, RAD21, DNMT1, DPAGT1, MCM7, TTF2, TDO2, DHRS12, H4C2,
TAF10, WDR1, STK3, POLR3C, ADCK2, CDK1, CCT7, PPP1R15B, RPL13A, KIF18A, CLCC1, CNTN1, TFAM, RHOQ, MCM10, LEMD3, POLR2F, NTN1, POLR1B, H2AB3, SCAF1, CIAO3, GPN2, MED22, AK4,
SACM1L, EIF2S1, H2BC4, PPP1R12A, PSMD3, LMO7DN, HRK, ALG1L1P, SETD1A, TTC1, RNF4, H2BC9, NUP35, SMC1A, RACK1, LUC7L3, ATG3, GTF2H2, TSLIG1, SRP19, ACIN1, RANGAP1, SCAF11, BCAS2, NUP98,
ADRM1, SNUPN, KIF23, MOB4, RBM8A, NFATC2IP, SF3A3, HJURP, CLDND2, BRD4, CEP290, TAF13, MT1E, H4C4, TNPO3, TEKT4, EPRS1, NSMCE3, HSD3B1, RPE, ASIC1, VMP1, CPSF6, DHCR24, MKI67,
NPM1, CDK7, FTSJ3, CLTCL1, PGS1, PSMB7, PTP4A1, MCRS1, ESR2, ZDHHC20, RHBDF1, KRTAP4-8, PPP1R2, ACTR10, CHAF1B, TADA2A, UTP4, SF3A2, RNF113A, VPS35, RAB24, BUD31, GINS1, ATP6V0B, 729574,
EIF2B2, RPTOR, FNBP1, RIPK4, BTF3, DDX17, CDK9, SF3B6, ITGAV, APBA1, XRCC6, WDR46, COPE, CSNK2B, H2AC15, MAX, IL17D, PFDN2, ARID2, CYFIP1, NBAS, CDC23, NXF1, NOM1, ACOT2,
RINT1, DEXI, PITPNB, LSM11, IMPDH2, MED14, DDX11, NOL11, INPP5B, AK6, HOXD13, H2AC7, MED21, SART3, BRCA2, EGLN1, DHX8, VIRMA, PTK2, KCNC1, RABL3, SIN3A, RPP38, CAMSAP3, SENP6,
PSMD7, ZNHIT6, PPP2R3C, CENPC, NLRP7, HOXA9, TPT1, DDX28, SAMM50, DCTN5, RPUSD4, CCAR1, ATAD2, GTF2A2, WDR3, DR1, RBM14, RPL12, SRCAP, WARS1, SNAPC3, RPL24, FRG2C, RARS1, DNAJA3,
TP53RK, EBNA1BP2, CACTIN, SARS1, UTP6, FAAP24, PAPPA, CENPL, TMEM80, CCT6A, EIF2B3, H2AX, GNB1L, GBX2, ZNF335, PTPMT1, PPIAL4G, GBE1, DDN, UBA6, SANBR, MYRF, RBM42, RPAP1, NVL,
PRPF8, ATP6V1G1, TRAF3, VWA8, UROD, EPM2AIP1, SDE2, CADM4, CMC2, CHCHD1, EML5, KPNB1, ECT2L, TUBGCP6, LRRIQ4, HDAC3, NUDT10, CITED4, DYNLRB1, PARP6, NCAPH2, RPS15, TAFAZZIN, INTS2, TTF1,
CYB5B, COQ2, POLA2, CCNH, ELL, USP37, PSMD12, AFG3L2, CDC42, EXOSC9, INTS9, YPEL5, WDR77, GINS4, POLR1C, CIAO2B, NUP43, LONP1, NFE2L3, PYROXD1, GLE1, SRSF11, KRTAP9-6, ZPR1, AHNAK,
ABT1, RASA4, TRIM37, TAF6, DUXA, KATNB1, PAX8, ABHD13, UGP2, C12orf75, PPA2, KRTAP5-10, ALG11, CDC20, ETNK1, ZNF385A, GPR155, RFK, CIAO2A, SF3B1, COASY, PRMT1, AGTR1, SCARF1, LTF,
GTF2A1, PES1, MEMO1, UBA2, LAMA5, MED29, ALDH9A1, TMEM68, CENPA, ARHGAP19, KIF1C, CTNNBL1, PARP11, YY1, PARPBP, RAD51, HSPA8, EFL1, SON, SMC6, BUD23, RPSA, TBC1D10B, ETF1, PSMB3,
PCDH10, ARPC4, MEIOC, RPLP2, DEPP1, FHL5, ANAPC5, MAPK15, BRPF3, DNAJC8, MTHFD1, DEF8, ODF1, ZFC3H1, BCL2L12, MRGPRX3, LARP1B, ZNF705D, H2BC18, RCN3, RCL1, NGLY1, SMARCD1, LYRM4, MZT1,
THEM5, TXN, ARPC2, GEN1, WDR7, LMNB1, TRIM49, NUP155, ACTR3, GKN2, UBE2D3, AMN, PLB1, DHX16, BYSL, ATP6V0D2, GAREM1, PKP4, HTATSF1, EXOSC2, KMT2D, RPL26, RANBP9, COX6A1, KLF5,
COL7A1, SNAPC5, EIF3K, PDCD6IP, COPG1, EXOSC8, SLC12A7, LACTB, CALCA, NSF, CSTB, TOMM22, SIK2, TRIM8, CHD8, CSMD3, THBS3, USP10, ATP23, ATP1A1, MITF, ARHGEF2, AIRIM, MAGEA2, EEF2KMT,
TLX3, SPCS1, PRUNE1, ATP11C, NPAT, USP34, ATP5MF, TPGS1, BANF1, PIGC, PLA2G4B, NEK8, DDX47, COX7B, PTPN11, RRP15, VDAC1, MAPK13, NEUROG3, PRPF31, MIS18A, FLT4, EBLN1, FAM120A2P, ARGLU1,
PSMC3, HMGA1, SACK1D, STXBP5L, ENDOG, WDR24, TAF12, PIGB, ALG10B, MYO1G, HLA-B, CLSPN, HOXC9, IMMT, PGAM1, GNL1, METTL17, H3C15, CDC5L, PPP1CA, RMND5B, APC2, EEF1AKMT2, C19orf18, SFI1,
SLC4A7, TPR, NHLRC2, UBAP1, INTS5, UBA1, MEP1A, RFC2, IRS4, KCND3, RCOR1, CCT3, SOX30, MCM3, COPB2, EPC1, TRAPPC11, TAS2R10, PISD, DHFR, EIF3J, ZNF593, MED9

Screen: Cell-essential genes in OAW42
Genes with a Scaled Bayesian Factor (BF) greater than 0 were identified as fitness genes (hits) for this cell line in this CRISPR screen. The modified BAGEL analysis computed gene-level BFs by the sgRNAs by averaging them instead of summing them. A 5% FDR threshold was used.
Cells: OAW42 (Ovarian Cancer Cell Line)
Setup: Timecourse, 14 Days
Phenotype: cell proliferation
